Organism: Mus musculus
Source: Enrichr library HDSigDB Mouse 2021
Set type: gene signatures collected for Huntington's disease research
Resource: https://www.hdinhd.org/

Genes (684):
Aars2, Abcc8, Abhd14b, Abhd18, Acer2, Acss1, Actn2, Adamtsl4, Adar, Adcy1, Adcy4, Adcy6, Adpgk, Adra1a, Adra1d, Agap2, Agrn, Agtrap, Aig1, Aimp2, Aldh1l1, Alox12, Anapc1, Ank3, Ankrd35,
Ankzf1, Ano4, Anxa4, Aopep, Ap4b1, Apex2, App, Arfgef2, Arfip2, Arhgap24, Arhgap44, Arhgef4, Arid5a, Arid5b, Arl6ip5, Armh4, Arrdc3, Arrdc5, Astn2, Atoh8, Atp13a1, Atp1a2, Atp1a3, Atp1b2, Atp1b4,
Atp8a2, Atp9a, Atrnl1, Atxn10, B3gat1, Bag3, Baiap2, Bard1, Bcl7a, Bcl9l, Bgn, Bicra, Bmyc, Brca1, Brd3, Brsk1, Cacna2d2, Cacna2d4, Cadm1, Calml3, Camk1d, Camk2b, Camk2d, Camkv, Capn5,
Carmil1, Catsper2, Catsper4, Cbx4, Ccdc110, Ccdc57, Ccdc85a, Ccn1, Ccndbp1, Ccni, Cd109, Cd276, Cd68, Cdc14b, Cdh3, Cdk14, Cdkl1, Cdkl2, Ceacam2, Celsr3, Cenpn, Cep126, Cep128, Cetn3, Chrdl2,
Chrna9, Cilk1, Cilp, Cimap1c, Cimap3, Cited1, Clca1, Clec18a, Clip3, Clk2, Clstn2, Cmbl, Cmpk2, Cnnm2, Cntnap2, Cntnap4, Coasy, Col14a1, Col4a1, Col5a1, Col7a1, Comtd1, Coprs, Coq8b, Cpd,
Cpeb2, Cpne2, Cpsf1, Crip3, Cspg4, Ctnna3, Ctsk, Cul7, Cux2, Cxadr, Cyp26b1, Cyp46a1, Dab2, Dcaf12l1, Dck, Ddit3, Ddx60, Deup1, Dgka, Dgkz, Dhdds, Dhx9, Diaph1, Dip2b, Dixdc1,
Dmac2, Dmpk, Dnaja4, Dnajb9, Dnajc1, Dnajc3, Dnase2b, Dnm1, Dnmt1, Dot1l, Drc8, Drosha, Dscam, Dstn, Dtx3l, Dus2, Dusp18, Dusp23, Dusp5, Dusp7, Dvl3, Dyrk1b, Dzank1, E2f2, Ebp,
Edem1, Ednra, Eid2, Eif3a, Eif4ebp3, Elk4, Eln, Enah, Enpp6, Epas1, Eppk1, Eps8, Erbb2, Ergic1, Evi2a, Exph5, Faap20, Faap24, Fam110a, Fam117a, Fam167a, Fam171b, Fam186b, Farp1, Fasn,
Fbrsl1, Fbxl20, Fbxl22, Fcer1a, Fchsd1, Fhl1, Fhod3, Flnc, Fndc3a, Fosl1, Frem2, Fubp1, Fus, Fzd1, Fzd5, Gabre, Galnt7, Gata2, Gbe1, Gbp2b, Gca, Gch1, Gck, Gfi1, Gga2,
Gipc3, Gja4, Gli2, Gli3, Glis3, Gnal, Golga7b, Golim4, Got2, Gpld1, Gpr137, Gpr176, Gpr27, Grb14, Grin3b, Gsdme, Gsta13, Gys1, H2bc6, Hcfc1r1, Hcn2, Hcn4, Helb, Hirip3, Hivep1,
Hk2, Hlx, Hoxb5, Hr, Hsd3b7, Hspa2, Hspa5, Hspb1, Hspb6, Icam4, Idh1, Ifit2, Ifit3, Ift81, Igbp1, Igf2, Igfbp2, Igflr1, Il12rb2, Il1rapl2, Inf2, Inha, Inpp1, Inpp4a, Inpp4b,
Inpp5j, Ip6k3, Iqcg, Irf5, Irgq, Irx3, Itga10, Itga5, Itgav, Iws1, Jak3, Jun, Katnal1, Kcnh2, Kcnk5, Kcnn2, Kcnn3, Kcnq3, Kcns3, Kcp, Kctd4, Kidins220, Kif11, Klc3, Klf7,
Klhl23, Klhl32, Klhl34, Krt222, Lama5, Lamb2, Lamc1, Lamc2, Lancl1, Lce1g, Lhx2, Lingo1, Lmcd1, Lmo1, Lmo7, Lmod1, Lmod2, Lnpk, Lonrf2, Lpin3, Lrp11, Lrp3, Lrpprc, Lrrc3b, Lrrc4,
Lrrk1, Ltbp1, Lynx1, Lyrm4, Madd, Magt1, Mamdc4, Maml3, Manba, Maneal, Manf, Mansc1, Map1a, Map1b, Map2k3, Map2k6, Map3k12, Map7d3, Mapk8ip3, Marchf9, Mark1, Mas1, Mboat2, Mcm3, Mettl27,
Mid1ip1, Mid2, Mief1, Mmp16, Mmp2, Mn1, Mnd1, Morc1, Mrc1, Mrps14, Msh6, Mta3, Mtx2, Muc1, Muc4, Mybph, Mycbp, Myh1, Myh10, Mymk, Myo1a, Myo1b, Myo5a, Myo5b, Naca,
Naprt, Nav3, Nbr1, Ncald, Ncam1, Nckap1, Nectin1, Nefm, Neil2, Nes, Neu2, Nf1, Nfatc2, Nfkbid, Nfrkb, Ngef, Nlgn1, Nln, Nmi, Noct, Notch3, Nova2, Nppa, Nrap, Nrg4,
Nrgn, Nrip1, Nsun6, Ntng2, Nudt16, Nudt5, Nup188, Nup214, Nxn, Obsl1, Odf2, Oga, Ogdhl, Olfm2, Opn1sw, Osbpl10, Osbpl3, Osbpl6, Oxtr, P2ry1, Pacs1, Pafah1b3, Paqr7, Paqr8, Paqr9,
Pard3b, Parm1, Parp12, Pcbp3, Pcdhb16, Pcdhb19, Pcdhb4, Pde10a, Pde1b, Pde8a, Pdgfrb, Pdxdc1, Peg3, Peli2, Per2, Perp, Pgap6, Pgc, Pgm5, Phka2, Phlda3, Phrf1, Phyhd1, Phykpl, Pi4k2b,
Pigo, Pigq, Pik3cb, Pkhd1, Pkp2, Pla2g12a, Plcb4, Plekha5, Plekha6, Plekho1, Plin4, Plk5, Plxdc1, Pmf1, Pms2, Poc1a, Pofut4, Polq, Polr1b, Pom121, Ppargc1b, Ppm1e, Prc1, Prepl, Prickle1,
Prickle3, Primpol, Prkcz, Prkd1, Proser1, Proser2, Proser3, Prr12, Prrc1, Pthlh, Ptk7, Ptpn14, Ptprd, Pttg1ip, Pum3, Qsox1, Rab11fip5, Rad51ap1, Rad52, Raph1, Rars2, Rasgef1b, Rasl11b, Rbm10, Rbm38,
Rbm4, Rec8, Rftn1, Rgl2, Rhbdl1, Rhpn2, Ripor1, Rnf115, Rnf123, Rom1, Rpl34, Rps6ka3, Rps6kc1, Rrad, Rrp12, Rsad2, Rtel1, Rtl1, Rtn3, Rusc2, Sack1h, Sap130, Sap30, Sars2, Sat1,
Sbk1, Schip1, Scube2, Sdc2, Sdsl, Sec16a, Sec24b, Serpine1, Sfrp2, Sfswap, Sfxn4, Sh3bp5l, Sh3gl3, Sh3rf3, Shank3, Shbg, Shc4, Shmt1, Sidt1, Siglecl2, Sike1, Slc16a13, Slc16a2, Slc16a6, Slc22a4,
Slc22a7, Slc23a3, Slc24a2, Slc25a22, Slc37a1, Slc38a3, Slc3a1, Slc43a2, Slc45a3, Slc46a3, Slc47a1, Slc7a1, Slc7a6, Slc9b2, Slco5a1, Slit3, Sln, Smoc1, Smpdl3b, Snd1, Sntb1, Sntb2, Sorbs1, Sox13, Sox9,
Sp2, Spata24, Spata33, Specc1, Spice1, Spock2, Spry4, Spsb1, Spsb2, Srek1, Srpk2, Srrm1, Srxn1, St3gal5, St6galnac4, Stc2, Stk32b, Strn4, Sulf2, Syn2, Synj2, Syt9, Sytl1, Tac1, Tacc2,
Taf15, Tafa5, Tbc1d1, Tbc1d2, Tbx18, Tcf19, Tdrd6, Tedc2, Telo2, Tgm4, Th, Thbs3, Tiam2, Timm9, Tjap1, Tlcd5, Tle4, Tlr3, Tlr5, Tlr7, Tmc7, Tmem132a, Tmem150c, Tmem165, Tmem201,
Tmem266, Tmem62, Tmem65, Tmem8b, Tnfrsf21, Tnni3, Tpm2, Tpra1, Traf3, Trappc14, Trim16, Trim46, Trim7, Tspan4, Tspan5, Ttc21b, Ttc39c, Ttc9, Tti2, Tubb6, Tusc1, Txndc11, Ubap2, Ube2j1, Ube4a,
Ube4b, Uchl1, Ucp2, Unc5a, Unk, Ush1c, Usp28, Usp53, Usp54, Uvrag, Vegfd, Vps33b, Vsig4, Vwa3a, Wdpcp, Wdr11, Wdr13, Wdr91, Wfs1, Xbp1, Xdh, Xirp1, Ydjc, Zbed3, Zc3h6,
Zfand4, Zfp57, Zfpm1, Zfpm2, Zfr2, Zglp1, Zmiz1, Zmym6, Zp2

Set: Genes Up-Regulated In Expression In Quadriceps Muscle Of 16 Wk Mbnl1 KO Myotonic Dystrophy Mice GSE39911
Study: GSE39911
